# CPC001 HA1E 24H-cabergoline-10.0

Organism: Homo sapiens
Source: Enrichr library LINCS L1000 Chem Pert
Set type: genes differentially expressed after treatment with a drug or compound
Resource: https://clue.io/

Up-regulated or higher (50):
- PRKX (protein kinase cAMP-dependent X-linked catalytic subunit)
- CPD (carboxypeptidase D)
- ZNHIT6 (zinc finger HIT-type containing 6)
- ZNF787 (zinc finger protein 787)
- CTNNAL1 (catenin alpha like 1)
- IGF1R (insulin like growth factor 1 receptor)
- WASHC3 (WASH complex subunit 3)
- PRPF18 (pre-mRNA processing factor 18)
- GAL (galanin and GMAP prepropeptide)
- ZNF783 (zinc finger protein 783)
- TCTN3 (tectonic family member 3)
- UBR7 (ubiquitin protein ligase E3 component n-recognin 7)
- IQSEC3 (IQ motif and Sec7 domain ArfGEF 3)
- MLEC (malectin)
- NFKBIA (NFKB inhibitor alpha)
- TAPBPL (TAP binding protein like)
- ACBD3 (acyl-CoA binding domain containing 3)
- IFT122 (intraflagellar transport 122)
- ABCA1 (ATP binding cassette subfamily A member 1)
- FERMT2 (FERM domain containing kindlin 2)
- PTMA (prothymosin alpha)
- CEP76 (centrosomal protein 76)
- RBKS (ribokinase)
- ITGB1BP1 (integrin subunit beta 1 binding protein 1)
- TXNRD1 (thioredoxin reductase 1)
- IER3 (immediate early response 3)
- NR4A2 (nuclear receptor subfamily 4 group A member 2)
- MSX1 (msh homeobox 1)
- EPHX2 (epoxide hydrolase 2)
- IGHMBP2 (immunoglobulin mu DNA binding protein 2)
- ZNHIT2 (zinc finger HIT-type containing 2)
- ARHGEF10 (Rho guanine nucleotide exchange factor 10)
- BICD2 (BICD cargo adaptor 2)
- CCKBR (cholecystokinin B receptor)
- CAST (calpastatin)
- ZNHIT3 (zinc finger HIT-type containing 3)
- CROCCP3 (CROCC pseudogene 3)
- KBTBD11 (kelch repeat and BTB domain containing 11)
- PPP1R14B (protein phosphatase 1 regulatory inhibitor subunit 14B)
- NRXN3 (neurexin 3)
- ARPP19 (cAMP regulated phosphoprotein 19)
- SYNRG (synergin gamma)
- ARID4B (AT-rich interaction domain 4B)
- CTSE (cathepsin E)
- ZNF79 (zinc finger protein 79)
- ABAT (4-aminobutyrate aminotransferase)
- RNF167 (ring finger protein 167)
- FSD1 (fibronectin type III and SPRY domain containing 1)
- CXCL2 (C-X-C motif chemokine ligand 2)
- KCND3 (potassium voltage-gated channel subfamily D member 3)

Down-regulated or lower (70):
- SIRT5 (sirtuin 5)
- PTPN22 (protein tyrosine phosphatase non-receptor type 22)
- DSG2 (desmoglein 2)
- CLDN14 (claudin 14)
- ALMS1 (ALMS1 centrosome and basal body associated protein)
- HHEX (hematopoietically expressed homeobox)
- PVRIG (PVR related immunoglobulin domain containing)
- ADRA2A (adrenoceptor alpha 2A)
- PPIA (peptidylprolyl isomerase A)
- PRB1 (proline rich protein BstNI subfamily 1)
- ARFIP2 (ARF interacting protein 2)
- PVR (PVR cell adhesion molecule)
- HSBP1 (heat shock factor binding protein 1)
- NTRK2 (neurotrophic receptor tyrosine kinase 2)
- ARHGAP35 (Rho GTPase activating protein 35)
- REX1BD (required for excision 1-B domain containing)
- GDF11 (growth differentiation factor 11)
- HEBP2 (heme binding protein 2)
- GGA2 (golgi associated, gamma adaptin ear containing, ARF binding protein 2)
- BBIP1 (BBSome interacting protein 1)
- APRT (adenine phosphoribosyltransferase)
- ITFG1 (integrin alpha FG-GAP repeat containing 1)
- RALGDS (ral guanine nucleotide dissociation stimulator)
- ATF4 (activating transcription factor 4)
- CDC14A (cell division cycle 14A)
- GULP1 (GULP PTB domain containing engulfment adaptor 1)
- IGFBP2 (insulin like growth factor binding protein 2)
- ADAM18 (ADAM metallopeptidase domain 18)
- PPFIBP2 (PPFIB scaffold protein 2)
- B4GALT7 (beta-1,4-galactosyltransferase 7)
- B9D2 (B9 domain containing 2)
- PTPRJ (protein tyrosine phosphatase receptor type J)
- CLDN7 (claudin 7)
- BATF (basic leucine zipper ATF-like transcription factor)
- ABCG1 (ATP binding cassette subfamily G member 1)
- DIAPH2-AS1 (DIAPH2 antisense RNA 1)
- ATP6V1E1 (ATPase H+ transporting V1 subunit E1)
- BIRC3 (baculoviral IAP repeat containing 3)
- ACACB (acetyl-CoA carboxylase beta)
- ITGA8 (integrin subunit alpha 8)
- DPYD (dihydropyrimidine dehydrogenase)
- ADSS2 (adenylosuccinate synthase 2)
- DNAJC6 (DnaJ heat shock protein family (Hsp40) member C6)
- MFNG (MFNG O-fucosylpeptide 3-beta-N-acetylglucosaminyltransferase)
- NOTCH1 (notch receptor 1)
- BLVRA (biliverdin reductase A)
- BCL10 (BCL10 immune signaling adaptor)
- FNDC4 (fibronectin type III domain containing 4)
- ARL4C (ARF like GTPase 4C)
- KLF3-AS1 (KLF3 antisense RNA 1)
- CTBP2 (C-terminal binding protein 2)
- RADX (RPA1 related single stranded DNA binding protein, X-linked)
- DSCR4 (Down syndrome critical region 4)
- DOK4 (docking protein 4)
- TMEM109 (transmembrane protein 109)
- CD69 (CD69 molecule)
- CEP72 (centrosomal protein 72)
- BCKDK (branched chain keto acid dehydrogenase kinase)
- HNRNPA3 (heterogeneous nuclear ribonucleoprotein A3)
- PRKCQ (protein kinase C theta)
- JUN (Jun proto-oncogene, AP-1 transcription factor subunit)
- PSMC6 (proteasome 26S subunit, ATPase 6)
- DHRS2 (dehydrogenase/reductase 2)
- EXT2 (exostosin glycosyltransferase 2)
- ZNF821 (zinc finger protein 821)
- HLA-DQB1 (major histocompatibility complex, class II, DQ beta 1)
- PDE4DIP (phosphodiesterase 4D interacting protein)
- EIF4A1 (eukaryotic translation initiation factor 4A1)
- COL8A1 (collagen type VIII alpha 1 chain)
- AKR1C1 (aldo-keto reductase family 1 member C1)
